Gene list: Tgfbr2 KO mouse GSE46150 sample 309
Species: Mus musculus
Database: Enrichr library Gene Perturbations from GEO
Study: GSE46150
Set type: genes differentially expressed after knockdown, knockout, mutation or overexpression of the named gene
Resource: http://www.ncbi.nlm.nih.gov/geo/

Up-regulated or higher (340):
Ptpn22, Zbp1, H3f3b, Fabp7, Trappc2, Arhgap25, Prkcb, Pgm5, B230117O15Rik, H2-T24, Tet2, Slc9b2, Itga6, Prdm1, Mthfs, Rac2, D130084N16Rik, Akr1c18, Zeb2, Klhl29, Calhm6, Irf5, Spi1, Cxcl16, Zfp217,
Map3k8, Ms4a4c, Prex1, Dio2, Spns2, 5530402H23Rik, Cxcr4, Efemp1, Cd209f, Btg2, Ltb, Aif1, Nfkbiz, Pik3cg, Prl2c2, Agt, Lyl1, B930025B16Rik, Tlr1, Clec4a3, Ikbke, Foxg1, Rtn1, Slco4a1, Cd72,
Ak8, Abcc3, Casp4, Hhex, Sash3, Psmb8, Tmtc4, Cd53, Adss1, Ifi47, BC023105, Irgm2, Psmb9, Cdk19, Atp6v0d2, Avpr1a, Itga8, Xlr, 5830411K21RIK, Rgs2, Ifitm1, 1200016E24RIK, Nat3, Itgb2, Fam107b,
Calb2, Btk, Marchf1, Cxcl10, Gda, Rtl5, Arrb1, C130050O18Rik, Ahrr, Mfng, Tnfrsf13b, Tcp11l2, Mmp9, Cyth4, Cyfip2, Clca1, Slc12a9, Dtx3l, Egfl6, Wnt10a, Vav1, Hexb, Gm9706, Klhl6, Lair1,
Parp10, Acp5, Shtn1, Il13ra2, Asb2, Adamdec1, Oasl2, Tagap1, Gpr183, Fbp1, Stc1, Gmfg, Lst1, Rerg, Aldh1a7, Ly86, Pkib, Scin, Ctsk, Clu, Twf2, BC028528, Ptpn6, Pik3r6, Pitpnc1,
Tmem51, C2, Klk8, Pcp4l1, Clec4b1, Frat2, Serping1, 4833441D16Rik, Slc15a3, Blnk, Uba7, Slc35g1, Zfp36, Itgam, Fermt3, Parp14, Sp100, Hck, Dock10, Syt13, Apoc1, Slc10a6, Rgs16, Zfp811, Adm,
A430102J17Rik, Gm19313, Tifa, AU019559, AU015263, Srpk3, Sfrp1, Pdgfra, St3gal6, Cd209g, Sh2d1b1, Tfap2b, Gbp3, Gpr50, Dusp1, SIGLEC5, Tent5c, A630001G21Rik, Phf11d, Cd244a, Ifi203, A430093F15Rik, Apoe, Rbp1, Bst2,
Neat1, Coro1a, Tnfsf13b, Oscar, Selplg, Iigp1, Pld4, Irf7, Sbspon, Gbp2, Plpp3, Pik3r5, Cck, Il1a, Gatm, Stap1, Lpxn, Sez6l2, Fndc3c1, Fcgr4, Fbxo2, Ms4a6c, Abcc4, Hspa1b, Lepr,
Slc11a1, Eif2s3y, Ocstamp, Igfbp6, AW112010, Ifit3, Gbp7, Lcp2, Lpl, Themis2, Itih5, Hcls1, Prelp, A130064L14RIK, Fcrl2, Cldn10, Ddx3y, Rarres1, Ndrg1, Mir100hg, Ifi27l2a, Milr1, 9930017N22Rik, Cd274, Sirpb1a,
Gdpd2, Was, Tasl2, Shisa3, Tnfaip8l2, Mir22hg, Ifih1, Hsd3b7, 8430436C05RIK, Rasl11a, Rps6ka1, Slc46a3, Slamf9, Il15, Sbsn, Mmp10, Ifit1, Slco2a1, Rtp4, N4bp2l1, 5330406M23Rik, Samhd1, Trim5, Evi2a, Cd69,
AF251705, Casp1, Trim30d, Klra2, Sgk3, Net1, Mark1, Abca14, Gstt1, Gmip, Gsap, Stx11, Igtp, GM19773, Gvin1, Gpr31b, Tgtp1, Ctxnd1, Htra4, Isg15, Dcstamp, Slamf8, Igsf6, Gpr34, Twist2,
Prkar2b, Fgd2, Clec2d, Cdh1, Trim30a, Apoc2, Unc93b1, Pgbd5, AB124611, 1600010M07Rik, Ncf2, Ppm1h, Ckb, Cd24a, Ccdc88b, Cx3cr1, Pycard, Nppc, 5830469G19Rik, Evi2b, H2-T23, Sned1, Nkd2, Sult1a1, Aldh1a2,
Ctsc, Gbp6, Usp18, Gpr18, Abcg1, Gbp10, Tifab, Spib, Irag2, AI504432, U90926, Gsta4, Icam1, Ube2l6, Nr4a1, Traf3ip3, Tm6sf1, Tmem26, Npnt, Fos, Ptprc, Il10, Cd79b, Rap1gap2, Retreg1,
Ldhb, Gsdmd, D530037H12Rik, Plcg2, Parp9, Vill, Ptger4, Septin4, Itgal, Gpr65, Rgs1, Gngt2, Tmem243, Vsir, Sla

Down-regulated or lower (260):
Smtn, Prnd, Mmp13, Hes1, Ucma, Bcl11b, Megf10, Moxd1, E130114P18Rik, Fam20a, Rbp4, Sox11, Dcaf12l1, D17H6S56E-5, Wasf1, Dusp14, Plod2, Kcnk1, Mex3b, Gng11, Alx1, Bmp2, Wnt5b, P4ha3, Marco,
Sox6, Ldlrad3, Ccl6, Mlh1, Rnf128, Mest, Efs, Igfbp3, Gprin3, 2610005L07Rik, C1qtnf3, Fam110c, Sorcs2, Gja1, Pik3r3, Hbegf, Mmp12, Mme, 6720475J19Rik, Tubb2b, Lrrc15, Tnfsf11, Aldh1l2, Sertad4, Dact1, Gsc,
Xist, Stmn2, Timp3, Ddias, Sema3c, Gpnmb, Cd34, Pde5a, Cdc50b, Smoc2, Ddit4l, Csrp2, Zfp979, Mfap4, Gap43, Pdgfc, Pcolce2, Serpinb1a, Col11a1, Fap, Mcam, Kcnt2, Wif1, Pth1r, Adcy2,
Dctd, Niban1, F13a1, Mxra7, Pcdhb7, Zfp566, Arg1, H2az2, Entpd3, Cth, Srpx2, Cdc6, Capn6, Nnmt, Six1, 2010204K13Rik, Col8a1, Gpha2, 3110070M22Rik, Sox9, Mkx, Reep1, Snai1, Foxc1, Mrc1,
Gm15867, Cap2, Gpx7, Ibsp, Rbpms2, Lama2, Fam171a1, Gpc1, Cd200, Ecrg4, Pcdhb9, Creb3l1, Clmp, Srsf12, Omd, Tll1, A030001D16Rik, Coxfa4l2, Nrep, Mgll, G0s2, Ngf, Adamtsl3, Ptprz1, Adat2,
Wnt2, Rab30, Flrt2, Ccne2, Rtl3, Dpysl3, Col2a1, Klhl13, Prkg2, Pgf, Pierce1, P3h1, Shisa2, Hal, Tcfl5, Nap1l5, Khdrbs3, Trib3, Slc40a1, Mei4, Tnfaip6, Flrt3, Fibin, Pf4, Calcb,
Rspo3, Cmbl, Rbm46, Sec16b, Hs6st2, Stfa3, Negr1, Crabp2, Mmp2, Asb5, Slc7a3, Tmem154, Spin4, Alcam, Glrb, Hsd17b1, Cd200r4, AI256396, Pfn2, Bex1, Higd1a, Clec11a, Anxa8, Rprm, Akap12,
Rflnb, Prg4, Htra1, Upp1, 2010300F17Rik, Klhdc8a, Olfml3, Pm20d2, Rai2, Dkk2, Plaat1, Has2, Gask1b, Sema3e, Col8a2, Kctd15, 3110035C09Rik, Fgf18, Tcra, Dlx5, Prss35, Perp, Slitrk6, Ldlrad4, Adamts6,
Ccn4, Mmp8, Pcsk5, Macc1, Itgbl1, AI506816, LOC106740, Fbxo17, LOC100505088, Tubb3, Asb4, Cd93, Lrrc17, Cthrc1, Mboat2, Cyb5r2, Sema3a, Chodl, Porcn, G530011O06Rik, Itgb8, Eva1a, Pi4k2b, Tfpi2, Peg12,
Dach2, Enpep, Bcat1, Fgf21, Csgalnact1, Cxcl3, Atp8b1, Cdh2, Qpct, Eya4, H2-L, Akr1c14, Rab26os, Cpxm2, Pdzrn4, Fam149a, Clec4n, Amacr, Ca6, Ddit4, Ces1g, Slc26a7, Lrrc75b, Adam12, Xrcc5,
Pcdhb3, 8430436N08Rik, Epyc, Cgref1, Frmd3, Mns1, Tmem178, Acp3, Gdf10
